Organism: Homo sapiens
Source: Enrichr library LINCS L1000 Chem Pert
Set type: genes differentially expressed after treatment with a drug or compound
Resource: https://clue.io/

Up-regulated or higher (129):
- ABCE1 (ATP binding cassette subfamily E member 1)
- ABI2 (abl interactor 2)
- ABL1 (ABL proto-oncogene 1, non-receptor tyrosine kinase)
- ACTL7A (actin like 7A)
- AKIRIN2-AS1
- AKR1A1 (aldo-keto reductase family 1 member A1)
- AP2S1 (adaptor related protein complex 2 subunit sigma 1)
- APOBR (apolipoprotein B receptor)
- APOF (apolipoprotein F)
- APOOL (apolipoprotein O like)
- ARID4B (AT-rich interaction domain 4B)
- ARSD (arylsulfatase D)
- ASPN (asporin)
- ATP6V0E1 (ATPase H+ transporting V0 subunit e1)
- BATF (basic leucine zipper ATF-like transcription factor)
- BFSP1 (beaded filament structural protein 1)
- BIN3 (bridging integrator 3)
- BMP7 (bone morphogenetic protein 7)
- CBLL1 (Cbl proto-oncogene like 1)
- CCDC30 (coiled-coil domain containing 30)
- CCHCR1 (coiled-coil alpha-helical rod protein 1)
- CCKAR (cholecystokinin A receptor)
- CD163 (CD163 molecule)
- CDC14B (cell division cycle 14B)
- CDH3 (cadherin 3)
- CDK10 (cyclin dependent kinase 10)
- CEP76 (centrosomal protein 76)
- CFAP45 (cilia and flagella associated protein 45)
- CHRDL1 (chordin like 1)
- CLASP2 (cytoplasmic linker associated protein 2)
- CLCNKB (chloride voltage-gated channel Kb)
- CLPX (caseinolytic mitochondrial matrix peptidase chaperone subunit X)
- CPD (carboxypeptidase D)
- CPSF4 (cleavage and polyadenylation specific factor 4)
- CRBN (cereblon)
- CREB1 (cAMP responsive element binding protein 1)
- CREB3L1 (cAMP responsive element binding protein 3 like 1)
- DNAH9 (dynein axonemal heavy chain 9)
- DOCK6 (dedicator of cytokinesis 6)
- DSG2 (desmoglein 2)
- DTL (denticleless E3 ubiquitin protein ligase adapter)
- ECEL1 (endothelin converting enzyme like 1)
- EDA2R (ectodysplasin A2 receptor)
- ELP4 (elongator acetyltransferase complex subunit 4)
- EP400 (E1A binding protein p400)
- ERG28 (ergosterol biosynthesis 28 homolog)
- FBXO11 (F-box protein 11)
- FBXO24 (F-box protein 24)
- FRS2 (fibroblast growth factor receptor substrate 2)
- GMNN (geminin DNA replication inhibitor)
- GNB5 (G protein subunit beta 5)
- GNG5 (G protein subunit gamma 5)
- GTF3C1 (general transcription factor IIIC subunit 1)
- H2BC4 (H2B clustered histone 4)
- HIC2 (HIC ZBTB transcriptional repressor 2)
- HNRNPH2 (heterogeneous nuclear ribonucleoprotein H2)
- HTR5A (5-hydroxytryptamine receptor 5A)
- ICAM2 (intercellular adhesion molecule 2)
- IKZF1 (IKAROS family zinc finger 1)
- INO80B (INO80 complex subunit B)
- INTS9 (integrator complex subunit 9)
- IPO7 (importin 7)
- IQGAP1 (IQ motif containing GTPase activating protein 1)
- ITGA2 (integrin subunit alpha 2)
- KAZN (kazrin, periplakin interacting protein)
- KBTBD2 (kelch repeat and BTB domain containing 2)
- KCNA3 (potassium voltage-gated channel subfamily A member 3)
- KDM3A (lysine demethylase 3A)
- KLHL9 (kelch like family member 9)
- LGALS8 (galectin 8)
- LMF1 (lipase maturation factor 1)
- LSM14A (LSM14A mRNA processing body assembly factor)
- MAB21L1 (mab-21 like 1)
- MAN2B1 (mannosidase alpha class 2B member 1)
- MARS1 (methionyl-tRNA synthetase 1)
- MLNR (motilin receptor)
- MPP3 (MAGUK p55 scaffold protein 3)
- MVB12B (multivesicular body subunit 12B)
- MYCBP2 (MYC binding protein 2)
- NAXD (NAD(P)HX dehydratase)
- NCR1 (natural cytotoxicity triggering receptor 1)
- NOTCH1 (notch receptor 1)
- NPEPL1 (aminopeptidase like 1)
- NPR1 (natriuretic peptide receptor 1)
- NPRL3 (NPR3 like, GATOR1 complex subunit)
- NSDHL (NAD(P) dependent 3-beta-hydroxysteroid dehydrogenase NSDHL)
- NUP214 (nucleoporin 214)
- ORC1 (origin recognition complex subunit 1)
- OSBPL7 (oxysterol binding protein like 7)
- PGAM1 (phosphoglycerate mutase 1)
- PKP3 (plakophilin 3)
- POLR2I (RNA polymerase II subunit I)
- PPP1R14B (protein phosphatase 1 regulatory inhibitor subunit 14B)
- PPP2R5D (protein phosphatase 2 regulatory subunit B'delta)
- PRPF18 (pre-mRNA processing factor 18)
- RBPMS (RNA binding protein, mRNA processing factor)
- RFPL2 (ret finger protein like 2)
- RGS5 (regulator of G protein signaling 5)
- RPA1 (replication protein A1)
- RREB1 (ras responsive element binding protein 1)
- SIRT3 (sirtuin 3)
- SNTB2 (syntrophin beta 2)
- SOS2 (SOS Ras/Rho guanine nucleotide exchange factor 2)
- SOX11 (SRY-box transcription factor 11)
- SYT11 (synaptotagmin 11)
- TALDO1 (transaldolase 1)
- TANC2 (tetratricopeptide repeat, ankyrin repeat and coiled-coil containing 2)
- TAPBPL (TAP binding protein like)
- TBC1D1 (TBC1 domain family member 1)
- TCP11L1 (t-complex 11 like 1)
- TGFBR2 (transforming growth factor beta receptor 2)
- TIMP3 (TIMP metallopeptidase inhibitor 3)
- TJAP1 (tight junction associated protein 1)
- TM4SF1 (transmembrane 4 L six family member 1)
- TXNRD1 (thioredoxin reductase 1)
- VIPAS39 (VPS33B interacting protein, apical-basolateral polarity regulator, spe-39 homolog)
- WASHC3 (WASH complex subunit 3)
- YME1L1 (YME1 like 1 ATPase)
- ZNF783 (zinc finger protein 783)
- ZNF787 (zinc finger protein 787)
- ZNF79 (zinc finger protein 79)
- ZNF93 (zinc finger protein 93)
- ZNHIT1 (zinc finger HIT-type containing 1)
- ZNHIT2 (zinc finger HIT-type containing 2)
- ZNHIT3 (zinc finger HIT-type containing 3)
- ZNHIT6 (zinc finger HIT-type containing 6)
- ZNRF4 (zinc and ring finger 4)
- ZRSR2 (zinc finger CCCH-type, RNA binding motif and serine/arginine rich 2)
- ZSCAN16 (zinc finger and SCAN domain containing 16)

Down-regulated or lower (48):
- ABCG1 (ATP binding cassette subfamily G member 1)
- ACSBG1 (acyl-CoA synthetase bubblegum family member 1)
- ACTB (actin beta)
- ADAMTS2 (ADAM metallopeptidase with thrombospondin type 1 motif 2)
- ADCK2 (aarF domain containing kinase 2)
- ADCY2 (adenylate cyclase 2)
- AKTIP (AKT interacting protein)
- ARHGAP15 (Rho GTPase activating protein 15)
- ARRB2 (arrestin beta 2)
- ART3 (ADP-ribosyltransferase 3 (inactive))
- ATP6V1D (ATPase H+ transporting V1 subunit D)
- ATRX (ATRX chromatin remodeler)
- ATXN3 (ataxin 3)
- BABAM2 (BRISC and BRCA1 A complex member 2)
- BMP2K (BMP2 inducible kinase)
- CADM4 (cell adhesion molecule 4)
- CBLB (Cbl proto-oncogene B)
- CCR2 (C-C motif chemokine receptor 2)
- CDC14A (cell division cycle 14A)
- CELA2B (chymotrypsin like elastase 2B)
- CES3 (carboxylesterase 3)
- CRY2 (cryptochrome circadian regulator 2)
- DIP2A (DIP2 acetate--CoA ligase A)
- DKK3 (dickkopf Wnt signaling pathway inhibitor 3)
- DOCK5 (dedicator of cytokinesis 5)
- DUSP3 (dual specificity phosphatase 3)
- EED (embryonic ectoderm development)
- EHD1 (EH domain containing 1)
- ESRRA (estrogen related receptor alpha)
- FOLH1 (folate hydrolase 1)
- GOLGB1 (golgin B1)
- GUCY1A2 (guanylate cyclase 1 soluble subunit alpha 2)
- HCG4 (HLA complex group 4)
- HCN2 (hyperpolarization activated cyclic nucleotide gated potassium and sodium channel 2)
- HLA-DQB1 (major histocompatibility complex, class II, DQ beta 1)
- IGFBP1 (insulin like growth factor binding protein 1)
- IGFBP2 (insulin like growth factor binding protein 2)
- KIF14 (kinesin family member 14)
- LAGE3 (L antigen family member 3)
- NRIP1 (nuclear receptor interacting protein 1)
- PDIA6 (protein disulfide isomerase family A member 6)
- PPP1R17 (protein phosphatase 1 regulatory subunit 17)
- PRKACA (protein kinase cAMP-activated catalytic subunit alpha)
- PSME2 (proteasome activator subunit 2)
- QTMAN (queuosine-tRNA mannosyltransferase)
- STX4 (syntaxin 4)
- TMEM109 (transmembrane protein 109)
- ZNF83 (zinc finger protein 83)

Set: CPC004 HCC515 24H-triflupromazine hydrochloride-10.0
